Organism: Homo sapiens
Source: Harmonizome dataset Carcinogenome Chemical Perturbation Carcinogenicity Signatures
Set type: small molecule perturbation
Association: gene-small molecule perturbation associations by differential expression of gene following small molecule perturbation
Measurement: gene expression by L1000 assay

Increased expression (23):
RRS1, CHN1, CIAO3, AMDHD2, P4HTM, PHKA1, PPARG, PACSIN3, DNMT3A, TENT4A, SSBP2, IKZF1, USP7, PLP2, ATP11B, SRC, SLC27A3, CEBPZ, MMP2, GPATCH8, NOC2L, RNF40, EED

Decreased expression (24):
SLC35F2, GNAS, UGDH, CAB39, NCK1, PCNA, FBXO7, PKIG, ST6GALNAC2, TXNDC9, FGFR4, EIF5, TLR4, ZMIZ1, DHRS7, DCK, APOE, MAP7, OMG, LDHD, SCAND1, ADI1, RSPH14, ARID5B

Set: CRCGN013_HEPG2_24H:E02
d-mannitol 20.1 um perturbation at 24 h in HEPG2 (Carcinogenome)
